Organism: Homo sapiens
Source: Harmonizome dataset LINCS L1000 CMAP Signatures of Differentially Expressed Genes for Small Molecules
Set type: small molecule perturbation
Association: gene-small molecule associations by differential expression of gene following small molecule perturbation
Measurement: gene expression by L1000 assay

Increased expression (50):
KLK11, LGALS3BP, NPIPB3, LAMC2, IRS1, DKK3, MSMB, KIAA0753, ATG3, FBLN1, IGFBP2, AKT1, SPON2, ARHGAP29, MMP7, AZGP1, TARBP1, SFRP1, NRCAM, SOD3, PBX3, BASP1, ADIRF, TACSTD2, SORBS1,
1060P11.3, SYNM, CCL5, MGP, SLC5A3, NPY1R, PCP4, TRIM29, ANGPT1, TMSB15A, PHLDA1, OSBPL10, DKK1, PDLIM1, GLUL, ECM1, SERPINA3, SDC2, NPTX2, COL9A3, CCL2, CNN1, TPBG, MSLN, PLA2G2A

Decreased expression (29):
- MAGEA12 (MAGE family member A12)
- CCL20 (C-C motif chemokine ligand 20)
- MAPKAPK3 (MAPK activated protein kinase 3)
- PLCB4 (phospholipase C beta 4)
- VDAC1 (voltage dependent anion channel 1)
- CAMK2N1 (calcium/calmodulin dependent protein kinase II inhibitor 1)
- LAPTM4B (lysosomal protein transmembrane 4 beta)
- CAT (catalase)
- NUTF2 (nuclear transport factor 2)
- PLS3 (plastin 3)
- ERBIN (erbb2 interacting protein)
- MAGEA3 (MAGE family member A3)
- SFTPB (surfactant protein B)
- CSGALNACT1 (chondroitin sulfate N-acetylgalactosaminyltransferase 1)
- EREG (epiregulin)
- MAGEA6 (MAGE family member A6)
- LRRC15 (leucine rich repeat containing 15)
- ZEB2 (zinc finger E-box binding homeobox 2)
- LGR4 (leucine rich repeat containing G protein-coupled receptor 4)
- IGHM (immunoglobulin heavy constant mu)
- DEFB1 (defensin beta 1)
- HLF (HLF transcription factor, PAR bZIP family member)
- PLS1 (plastin 1)
- CRISP3 (cysteine rich secretory protein 3)
- FGG (fibrinogen gamma chain)
- DDAH1 (dimethylarginine dimethylaminohydrolase 1)
- SFTPA2 (surfactant protein A2)
- ENO1 (enolase 1)
- WT1 (WT1 transcription factor)

Gene list: BRD-K98203492_GSK-J4_PC3_24_h_0.04_um
